# estrogen GSE48927 mcf7:200

Organism: Homo sapiens
Source: Enrichr library MCF7 Perturbations from GEO
Set type: genes differentially expressed in MCF7 cells after a perturbation
Resource: http://www.ncbi.nlm.nih.gov/geo/

Up-regulated or higher (329):
SLC39A6, TRAP1, IGSF5, AIMP2, NADSYN1, SARS1, EXOSC8, ATAD2, FANCI, CDCA2, CAV1, MYB, MAK16, TRIP13, NXNL2, UTP4, RMI2, IL17RB, CELSR2, XPOT, CEP55, TIMM8A, PFAS, ARL14EP, HMGB2,
GMNN, DDIT3, TIPIN, BARD1, TACC3, FAM216A, GEMIN4, SIAH2, AP3M2, LDHB, FANCG, CHAF1B, TSEN15, XBP1, SLC29A1, AP1S2, PKIB, ALPP, SLC22A5, SNHG15, PCLAF, RASGRP1, PHLDA1, RPP40, BOP1,
CKS1B, HPRT1, CEBPG, TSEN2, MCM6, KCNK15, NOP16, FOXC1, IER3, MOCOS, SLC3A2, DOK7, FOS, YBX1, NOLC1, SLC27A2, IL17D, TEDC2, IRS2, TTF2, DKC1, PAK1IP1, ZFAND1, RFC4, THSD4,
HYOU1, PAM16, MED13L, RPL29, DKK1, SYTL5, MYC, EXOSC5, SNX24, HAUS7, TK1, SLC1A5, SLC27A5, HSPB8, SLC35D4, CA2, SUSD3, CALCR, SLC7A5, NETO2, MRPL15, SNHG8, PSPH, BYSL, KLF4,
YDJC, DDX10, PUM3, CDT1, NME1, MTHFD1, PDCD2L, EEIG1, CENPM, FCMR, CMSS1, PCK2, FJX1, CENPN, PSMG1, RAD51AP1, CENPW, TYMS, CISH, NIP7, VRK1, TPD52L1, KICS2, NAV2, LARS1,
PGR, VPS37A, CD320, IPO4, SRPRB, NR2C2AP, ZNF239, TPBG, CTPS1, SNRPA, NHERF1, PRC1, YARS1, SGK1, SDF2L1, DSCC1, EGLN2, POGLUT1, MCM3, GALNT4, TFF1, CCNB2, RET, CXCL12, ADAMTS9,
AURKB, GREB1, DDB2, PRAG1, HEY2, WARS1, SNHG1, NDUFAF2, TRMT10C, NEMP1, SLC2A1, SFXN2, CDKN3, NOP56, FLNB, MGP, GLA, MND1, MTHFD2, GARS1, NIFK, CKLF, TWNK, ASF1B, ABCE1,
RNASEH2A, NT5C2, IGFBP4, OLFM1, MCM7, SNAR-A1, PCP4, RPS7, PA2G4, ANKRD33, LONP1, NCAPG, BCS1L, PUS7, ISG20, RRS1, FKBP4, KNTC1, B3GALNT1, CYP26B1, ADCY9, LYSMD2, SPINK4, ALKBH2, KRT15,
CD44, TRIM8, POLD2, CENPK, SNORD104, MYOF, KIFC1, SRSF11, POLE2, RERG, ASNS, ADM, TOP2A, DTL, OIP5, C1QTNF6, CENPU, DEPTOR, PMAIP1, BOD1, MPPED2, DONSON, TST, RAB31, SOX3,
SLC25A15, ADISSP, IRX2, UCK2, ITPRID2, PPRC1, E2F2, SLC7A1, MAP6D1, DLEU1, WDR12, RCL1, SLC7A11, RAMP3, FGD3, IRS1, DDIAS, CHEK1, THBS1, SULF1, PRSS23, RPL13, METTL1, MCM5, PRPH,
RAPGEFL1, DDX21, PCNT, POC1B, THOC5, PEX11A, GINS3, CARD19, SERPINA3, CUEDC1, BCYRN1, NRIP1, EPS15L1, MCM10, DCLRE1B, HERC6, UBE2T, FHL1, ITPK1, PRIM1, ADCY3, TIMELESS, FEN1, MELK, ULBP1,
CA8, ACACB, MLKL, GINS2, LYAR, SLBP, AUNIP, GPATCH4, GPR68, MYBL1, MCM2, CA12, NXT1, IGF1R, LRIG1, ELP2, CDCA5, XRCC3, COA7, KRT13, RRP15, MTHFD1L, MCM4, GPC6, VPS9D1-AS1,
SNORA67, UGT2B15, IMPA2, UHRF1, CTSD, RLN2, RPF2, APRT, IMPDH2, GFRA1, RRM2, POC1A, TSKU, NEIL2, VGF, ANLN, CDC45, TRMT1, PPAT, TH, ADCY1, RAB30, STC2, DEGS2, TIPARP,
NPM3, MRPL24, POLA2, NOC3L

Down-regulated or lower (271):
ABCA1, ABCC3, ABHD11, ABHD12, ACAA2, ACKR3, ACSS1, ADTRP, ALDH1A3, ALDH3A1, ALDH4A1, AMTN, ANKRD50, ANO6, ANXA2, ANXA2P1, ANXA3, ARID5B, ARNT2, ARPIN, ASAP3, ATP1B1, ATP2A3, ATP2B1-AS1, BAMBI,
BATF, BCAS1, BCAS3, BCL2L1, BCL3, BCL6, BIK, BMF, BORCS7, BRINP3, BTG1, C1orf115, CA5B, CAB39, CACFD1, CACNB3, CAMK2N1, CAPN1, CAPN5, CCDC51, CCDC83, CCNO, CD24, CDC50A, CDKN2B,
CEACAM5, CEACAM6, CEBPD, CLDN3, CMYA5, CNN3, COBLL1, COL9A2, CORO1B, CRABP2, CRACR2B, CREB3L2, CREB3L4, CSRP1, CST6, CTNND2, CYP1A1, CYSRT1, DAB2, DHCR24, DRAM1, ECH1, EFEMP1, EFHD1, EFNA1,
EFNB2, ELF3, EMP1, ENC1, EPAS1, EPB41L4A-AS2, EPB41L5, EPN3, ERMP1, ERP27, FAM174B, FASN, FBN2, FOXN3, FOXN4, FRAS1, FZD2, GABBR2, GCHFR, GDPD3, GLIPR2, GPR108, GPR160, GPR37L1, GRAMD1A,
GRHL3, HCAR1, HECTD2-AS1, HELZ2, HES1, HID1, HILPDA, HOPX, HOXC13, HPS3, ID1, ID2, ID3, IDH2, IGFBP3, IGSF3, IL1R1, IL4R, IRF2BPL, ITGAV, JPH3, JUNB, KHNYN, KIAA0513, KRT7,
KRT80, KRT81, KRT86, KYNU, LIMA1, LIMCH1, LITAF, LMCD1, LOC728323, LRP1B, LSM14A, LYPD3, MAOA, MARCKS, MCCC1, MIDN, MIR1282, MPZL2, MSRB1, MSX2, MXD4, MYH9, MYO1B, MYO6, NCAM2,
NDRG1, NFKBIA, NHSL3, NQO1, NUDT16L1, NYNRIN, ORMDL3, PACS1, PACSIN1, PALLD, PCCA, PEPD, PHACTR2, PINK1, PLA2G10, PLEKHF1, PLEKHF2, PLK2, PLPPR2, PLS1, PLXNB1, PMEPA1, PMS2P4, PNPLA2, PPFIBP2,
PPL, PREX1, PRKCH, PROM2, PRRT3, PRSS22, PRSS8, PSCA, PTGER4, PXN, RAB11A, RAB15, RAB20, RAB26, RAB29, RABAC1, RAP1GAP, RASD1, RASEF, RCAN1, REEP5, RFTN1, RHBDF1, RILPL2, RIPOR3,
RND1, RND3, RNF144B, ROGDI, S100A10, S100A16, S1PR3, SALL4, SASH1, SCNN1A, SELENBP1, SH3BP4, SHISA2, SIRT4, SLC12A2, SLC20A2, SLC22A23, SLC2A6, SLC31A2, SLC35C1, SLC39A10, SLC44A2, SLC44A3, SMAD3, SMYD3,
SNTB2, SOX4, SPDEF, SPIRE2, SPRY1, SRARP, SRP14, ST3GAL1, SUN2, SYNJ2BP, TACSTD2, TAX1BP3, TBC1D2, TEAD2, TELO2, TFPI, TGFB2, TGFB3, TLE1, TM4SF1, TMEM132A, TMEM205, TMPRSS2, TNFRSF11B, TNFRSF12A,
TNS3, TOM1L2, TOP2B, TP53INP1, TRAFD1, TRAM2, TSPAN9, TSPO, UBL3, UGT1A6, UPK1A, UPK2, VAMP5, VASN, WWC3, YPEL3, YPEL5, ZDHHC7, ZFP36L2, ZNF217, ZNF467

Study: GSE48927
